Gene set: GSE102505 4 V 3 TUNICAMYCIN HUMAN
Species: Homo sapiens
Database: Enrichr library RummaGEO DrugPerturbations 2025
Study: GSE102505
Set type: genes differentially expressed after treatment with a drug or compound
Resource: https://rummageo.com/

Up-regulated or higher (1141):
NKAP, POLR3A, DSTYK, TMEM161A, DYM, HEY1, METRNL, IRF1, DRAM1, MYADM, DPH1, CCL20, MLEC, ZNF142, RAD23B, GPCPD1, CYBRD1, KLF5, PLEKHA3, TIMP3, IL32, FBXO31, CCDC107, TMEM39A, GPRC5A,
CSGALNACT2, SGTB, CMKLR2, SETD6, CES2, TENM2, KIAA1549, CD74, SMG7, HDAC9, B2M, L3MBTL3, NELFE, SYNGR2, UGDH, SLC31A1, KLHL5, UFL1, FER, PSMF1, COL21A1, CHRNA9, UNC5B, PSMG1, SUPV3L1,
PPIP5K1, TGFB2, NRF1, PHKG1, SMAGP, UTP15, XIAP, PITPNM3, RRP12, USP54, NFKBIB, PUS3, PRICKLE1, MARK3, NBR1, ATF5, CACNB1, PRR29, WASF3, EFHD2, PIK3C2A, SEC11C, FZD2, VSIG2, KRCC1,
PHEX, ANAPC16, ALG5, RBFOX2, ATP6V1C2, TNPO3, OSBP, FBXO28, HOMEZ, DNAJC16, TNFRSF10A, NT5C2, RIMS2, COL6A2, ZNF891, DHRS7, SLC39A7, KDM6B, GTPBP8, ERLEC1, BET1, DYRK4, FHL2, IRAK4, ZNF3,
ATOSA, BAG1, RND3, HEATR5A, NFIL3, EGFL7, MMP13, STIM1, HYOU1, SAMD15, UXS1, GHITM, HERPUD1, JMJD8, TYW1, RAB6A, RAD54L2, FDX2, CELF1, PLTP, CAMK2N1, STK4, ITPR1, CANX, ALK,
TP53, NBPF8, RPS14, MKNK2, PWP1, LTF, PLRG1, NTPCR, RIOX2, NFE2L1, LZTS3, FNDC3B, SERINC3, JAK2, LOX, MTMR9, TMED10, SYF2, DLGAP1, GLB1, UAP1, GXYLT1, AP1AR, EIF2S2, ZDHHC14,
PEX6, MDH2, IFRD1, PPIE, ACOT9, GPATCH4, HLCS, PPP1R9A, DNAJC1, DPEP3, URI1, BDNF, ABT1, TWNK, WIPI1, CAPN2, STK32A, LGALS3, ZDHHC4, WARS1, KRT80, TNNC1, SIL1, RAB5A, ERAP2,
RAP1B, DCUN1D2, CAV1, MXD1, SH3RF2, ACAD11, RAB3GAP1, MTX1, SLC35B1, CPEB4, NQO1, RALY, P4HA2, IARS1, QRSL1, AVL9, RNF187, SLC49A3, FOXH1, ZNF830, DKC1, CD55, SGMS1, LRBA, MAML3,
ZYG11A, TM4SF19, TK2, P2RX7, SNF8, ANXA3, RCAN1, CAB39L, OXNAD1, SCARB2, HEBP2, DNPEP, GNB5, TYSND1, FLYWCH1, OTOGL, SLC2A6, CREBRF, SEZ6L2, RAD51D, TCF20, RTCA, DNAJC18, CASS4, HSP90B1,
WDR36, TOX4, LINGO2, NUFIP1, CATSPERH, GPR135, TMUB2, TCEAL9, ATG4B, UBE2H, FBXL17, SIRT5, FTH1, ERO1B, ISCU, RPS4X, NOL8, HARBI1, DDR2, GFPT1, PABPC1, VTA1, GLI1, C3orf80, MDM4,
PRICKLE3, EDEM3, RCCD1, USP8, CYB5D2, HKDC1, SLC29A3, TAOK3, SLC12A6, PAX8, GUCY1A2, HEATR6, RBP1, TPD52, STING1, MON1A, SDAD1, COL5A1, WDR41, AGFG2, GLRB, DNAJC10, MIDEAS, SLFN5, GOLGA6L9,
JDP2, CD83, ECI1, ARFGEF3, JMY, GRIN3B, ZNF414, HEMK1, MIURF, TMX3, ARSA, RCOR3, CDC42EP3, TNFAIP2, CCDC73, TTC17, CRAT, MOV10L1, ATP1B3, PKLR, EPB41, CCDC149, ELOVL4, NEXN, RPP40,
TTLL11, KPNA6, DNAJC3, SHISA4, ZFAND1, EOMES, LARS1, PINK1, PLAAT3, RAB24, TLCD2, MPC1, VTCN1, H6PD, COG1, RAB22A, MTIF2, NRP2, BOLA2-SMG1P6, NBAS, CTBP2, SELENOK, GLRX2, KARS1, WAC,
DNASE2, CDH4, PMM2, DDRGK1, LRP10, GON4L, IL31RA, EIF1, TXNRD1, MCF2L, CTU1, IMMP2L, ADAT2, GABARAP, APOL6, PLEKHO1, POLR3D, RBM33, DDOST, BTG1, AK2, RDH10, RCN1, FBXL20, SLC49A4,
KCNG1, AAK1, TBL2, TRIO, FBXW10B, SRP72, STT3A, AVEN, NEK1, CNPY2, NEK9, CHMP1B, TMEM192, KIF26B, ZBTB7A, UFM1, HSPA5, FZR1, MOSPD1, TRAM1, TSPYL2, IDH1, SEC24D, RNF149, IFI16,
ALCAM, GPR75-ASB3, GATAD2A, SLC38A1, MIF4GD, CHKA, FICD, ASB1, CSTA, MAN2A1, LMAN1, ARSD, PIP4K2A, ANKRD60, GNL1, SNRPN, CERS6, ATP6AP2, EGFL8, TAF1D, MSX1, TMCC3, GATAD1, ABI3BP, MMP14,
PRPF19, NR2C2AP, EBAG9, TIMM17A, MIS12, NAA35, SPOUT1, ODAD4, SEC14L3, PAWR, OCLN, ATP10D, ATP2A2, C15orf61, SEL1L3, NOMO3, CNIH1, STRIP1, FYRD1, PDE4D, PPM1A, PEX26, KLF6, SFTPA2, HLA-E,
DNAJB11, RPL15, ORMDL1, NIFK, HES7, TMTC1, RNF13, EVI5L, LLGL1, MTSS2, EP400, ZNF721, SELENOS, PRELID3B, ZNF268, INO80B, SLC7A1, PRMT2IP, SLC10A7, FBXO42, EEF2KMT, NCBP3, IRS1, FBXO25, ZFP36L1,
LRRC8D, MRPS33, TMEM63A, DOK7, TSLIG3A, TTC19, SERP1, ERP44, TANGO6, TMEM18, SNRNP35, MOCOS, EEIG1, RUNX1T1, ZKSCAN1, ZNF593OS, DRC9, CDC37L1, ACTR8, TADA2B, ZBED3, YIF1B, FRA10AC1, HRK, ATP2B1,
TNFSF18, ABLIM1, GPBP1L1, TYRO3, SPTY2D1, ANKFN1, CALCB, PVR, DNAH10, PROM1, TBL1X, REEP5, HSD17B4, DDX56, MTHFD2, CLSTN1, CSNK1E, APP, GAB2, SOX11, SERPINE2, PTPDC1, ASNS, DDX49, RFT1,
SLC7A11, GCLM, ZNF655, TMEM43, USP36, RHOQ, DNAJB9, MAN1A2, GADD45A, MYCT1, PRKAB2, DNAJC2, DCLK1, PDCD2, REPS1, GSDME, ITPRIP, ERP29, MYDGF, AZIN2, MRNIP, N4BP2L2, NR4A2, TMEM33, IMP4,
RIPK2, NEDD4, OGT, JAK1, FEM1C, LRP8, PPARGC1A, JAG1, SSH1, AP3D1, ZNF621, PRPF18, KLHL3, LRIF1, STARD10, AFF2, UBXN8, MYC, SH3BGRL, KLF2, PCDH12, ESRP1, LRRC49, PHLDA2, ALG2,
NFKBIZ, ZNF37A, RPS3, MAGT1, EPB41L1, TMEM200B, ACTR3B, TM9SF3, ETF1, ABCA10, NFKBIA, ZNF75D, LMBRD1, JOSD1, PALS2, NCOA7, TRNP1, MBD4, PDGFA, CLEC16A, SARM1, ANXA11, DYNC2H1, ANXA1, TSPAN2,
MMP1, SPX, FIBIN, NKX6-2, CETN2, NFXL1, CABP4, ATP8B2, ZBTB20, SEC23B, GCDH, MIA3, INPP1, RAP1GDS1, LMBRD2, PIP4P1, DUSP8, TRA2A, NRCAM, STT3B, TIMM44, ADAMTSL1, UGGT1, PTCD1, FYCO1,
SDCBP, NPC1, LRRC75A, ZNF419, IRX3, CNNM2, MIOS, RRP8, RRAGC, NTMT1, BBS5, AGAP2, CLINT1, WASF2, TMBIM4, YPEL5, WDR70, SFXN4, LTV1, AIG1, UPP1, APTX, NUCB2, TVP23B, ABLIM3,
ZNF639, CKAP4, ELF3, TTC4, ATF6, HMOX2, RBCK1, SNX11, MTDH, CEP104, PDIA3, PLAA, ALKBH2, GABARAPL1, ZFHX3, RPL36A, SLC30A7, HDAC5, PPAN-P2RY11, EIF2AK3, FAM227B, DDIT3, AHNAK2, CCDC112, RPL4,
TULP3, SHC3, CCDC59, PPP1R15A, DNAJC25, STEAP2, ATP6V0A2, CDC6, UBC, FAM161B, SESN2, RAB39B, TARS1, HMOX1, TCEAL1, IDO2, RPSA2, RNF43, ELOB, MICAL2, ZDHHC9, GOLGB1, DPAGT1, NPM1, SDC4,
ZBTB8A, EHD1, RPL37, SEPHS2, BMS1, DERL2, ABHD5, STX3, FGF13, TMEM184A, SLC7A7, SYNE1, ACBD6, RSPH3, ZNF727, CMSS1, PEX16, TMEM50B, TJP1, POLR3B, MAP2K6, PLD4, PEA15, PHF14, ZFP69B,
GLIPR1, PPP1R37, FAM114A2, GLCCI1, TTLL7, MACO1, ZDHHC24, RABEPK, RETSAT, CRELD2, ANKRD28, SLC4A5, ZFAND2A, TMED7, ARSG, CD47, WDR13, THAP5, TMED2, DFFA, COA8, SF3B3, NCOA3, GULP1, EMC3,
CCDC91, DNAAF8, TPT1, HSPA9, TRIM16, GRID2, SLC25A26, DNAH5, UBA5, NLRC4, FBXO30, PRR5-ARHGAP8, SLC2A8, CARS1, CALB1, RPLP1, RDH13, TRIM38, SPCS3, EDEM2, USP53, E2F7, TENT5A, RPF2, TRMT10B,
DCAF10, ZC3H15, CRYBG2, UBIAD1, CREBBP, ZNF740, AKNA, LSMEM2, ODR4, LAMP1, POLR3C, TVP23C-CDRT4, AK6, AIFM2, NUCB1, GPR176, JADE1, C2CD2L, AMFR, TENT4B, CALCOCO2, UBE2J1, BAG2, TNFRSF10B, VAMP4,
BCL2L11, COMTD1, MTHFD2L, MON1B, LRRC59, NDUFB11, CAV2, NSUN4, SARS1, PGM3, NDUFAF2, ABHD4, GOLPH3L, RPL27A, THAP1, ATP2C1, GNS, PDE1C, RAB3GAP2, SCYL2, METTL2B, STAB1, TRIM25, OAF, ARMC1,
SLC43A1, LRRFIP1, OPTN, ALG11, IL6, SEC63, BBIP1, JARID2, KITLG, AMMECR1L, SMARCD3, PDIA4, RPN2, CPA6, CFAP263, PMS1, SLC38A7, PTTG1IP, FAM174A, PLP2, PACRGL, PTP4A2, NMI, LARP1B, ANTXR2,
TTC39B, PUS7L, HAPSTR1, BLOC1S2, USP9Y, RPS24, TBX3, MCF2, ARHGAP39, NKAPD1, RPUSD4, IBTK, TMBIM6, DPP9, RSL1D1, NFKB1, PGRMC2, EIF5, LCN2, RNF7, MRPL13, STK32C, ZFYVE9, ZNF428, CCDC25,
PGPEP1, METTL6, PDE2A, DPPA4, GARS1, NOAZFP, SLC41A2, RRP1B, UBE2E1, AKR1C1, TMED1, YIPF4, GPAT3, HEXA, ZPR1, FLRT2, PDIA6, SLC25A23, CBARP, QSOX1, TRIM56, ARHGAP9, SRC, LRATD1, TMEM87B,
FAM177A1, SLC1A4, CCDC169, ZNF566, PREPL, DNASE1L3, IL27RA, GBP1, SSR1, NOL7, RTN3, FAM81B, NSMF, RNF41, SLCO3A1, PTMS, CSNK1A1, SLC5A2, SLC35H1, GOPC, SLC38A4, ANO10, MXI1, NRIP2, CLCN7,
BRD4, LONRF1, CCDC80, CFAP73, COPA, OGFOD2, ADAM12, ZNF770, ZNF875, RAB29, DUS4L, TYW2, CA5B, SDF2L1, IDE, RPL32, DENND1A, MARS1, BAIAP2, SPIRE1, ERCC4, TMEM53, UBE2Z, EME1, KCMF1,
SEC61A1, SCN9A, HDDC2, PAPPA2, ABCC3, EXOSC6, GCC1, CLIP4, DHX33, PEX11G, SRPRB, PPP4R3B, TNFAIP3, LAYN, ARHGAP26, PIGT, POU2F2, CYP4V2, IL6ST, OSTC, RTP1, TPCN2, PSMD9, CYLD, OR5H14,
ZNF385C, BTC, SLC43A2, ATG13, AP5Z1, RNF115, ERICH2, BEST1, SLTM, SSR3, SPOP, YIPF5, SYT1, ARMC7, SMIM14, TMEM127, ETS2, CYP2R1, RAP2C, TRIM35, SPTBN2, POLR1B, CACUL1, AUP1, ALDH1A3,
FBXW10, ZC3H8, CDV3, PBXIP1, INPPL1, TRIM45, GBE1, IL21R, SLITRK6, RIMS3, AP2A2, KRT18, DNAJC12, CXCL3, TMEM101, CDH2, NUPR1, PDCD4, SEL1L, FAH, PPRC1, MFHAS1, HDDC3, MESD, WDR43,
YIPF6, STX7, VEPH1, CCPG1, ZNF689, MEST, OSCAR, SLC16A1, MFSD12, TMED9, SLC38A6, TRIM27, MTO1, HDX, ZFPM1, BIRC3, SEC14L2, ATF3, SURF6, SLC4A10, NIBAN1, RMND5A, NFX1, TP53BP2, ORMDL2,
DYRK3, PRKCD, KLHDC7B, SRP19, SLC33A1, PLPP5, PROSER1, PHF23, INPP4B, PFDN2, CARM1, CISD2, TIMM9, PUSL1, EXOG, TMX4, ISG20, BRD2, GNPNAT1, SLCO1B3, GAN, SMKR1, MIEN1, SNX18, EOLA1,
DDI2, EIF3F, TMED5, CYB561, NFKB2, NRG4, KIAA0753, CDH15, COL14A1, NMNAT2, STARD3, LURAP1L, IL11, TNFRSF9, TRIM44, ATL1, GRPR, TBCEL, GBA2, FN1, NHERF2, DCAF8, WDR73, SNX22, TKT,
ARMCX3, CREB3L4, SNX19, MRPS30, LARP1, ZCCHC7, ZNF121, SOX6, RWDD2B, ADAP1, IL2RB, DIO2, GOLT1A, OS9, DLGAP4, GCLC, TMEM132D, ASB7, ANKRD49, OGFOD1, PLD3, TUT7, PRDM4, JTB, TOP1,
THAP2, PMAIP1, RNF6, CCNI, THSD4, RPP38, SQSTM1, SLC2A11, LZTFL1, TAX1BP1, HADHA, SLC16A4, DHX36, SHMT2, EDEM1, KIF7, MED29, LTB4R, NAMPT, CALR, CIAO1, IAH1, ECM2, TRIB3, TMEM268,
SNTB1, SLFN11, TYW5, TMEM267, PITX1, PSMD8, ACO1, RPP14, FOXO3B, RAP2B, GRK4, GOLGA8B, FKBP14, HIBADH, CCSER2, PTX3

Down-regulated or lower (1221):
ANP32E HNRNPR CKB MCM10 ANXA2 SKA3 NRN1 TMEM51 HOXA10 DDHD2 SLC25A11 PTPN14 ITPK1 MAML2 DIAPH3 CAVIN3 RRM2 CKAP2 LDLRAD4 TSPAN6 TBC1D1 SYK STRA6 OLFML1 WDR5
MPP2 NF2 TPX2 DTYMK KIF4A GNB1 HOXA3 SLCO5A1 MCTP1 ZWILCH NDUFA13 PPP2R1B GPR173 NUDT1 HNRNPDL SEPTIN10 WEE1 CXADR MRPL16 LPAR6 STK17A EXTL3 ZNF224 EPS8L2 GNB3
ALKBH5 ORC3 IFT25 IGFLR1 PTPRN NCAPD3 INSYN2B FZD4 FOXM1 TBC1D9B NLGN4X INPP5F POPDC3 CCNA2 SLC1A3 ITGB8 CDON FZD1 SACK1D FLRT3 MAGED1 GTPBP1 CSRNP3 UQCRB ZNF395
GNB4 STC1 FGF13 MAD2L1 ARHGAP21 DBNL CNTRL MBNL1 PDZRN3 HDAC3 TUBB4B RNASE1 LYPD6 CDCA5 TRAP1 KLHDC4 GAS2L3 FKBP3 LSM4 TPO DYNLL2 POLK CSTF3 CCND1 RBM5
MMP12 INSIG1 RASSF8 POMP FAM168A USP13 MCC SIM1 BMPR2 GALNTL6 HNRNPC RBM14-RBM4 KIF18A FBXO5 GNG12 SGO1 GFRA1 NCAPH SKAP2 DNAH11 RANBP1 HAS2 KHDRBS3 HOXD11 RAB31
NEK6 ACTR1A OSTM1 H1-5 NEDD9 HSD17B13 ATXN7L3B IARS2 PTPRZ1 MCMBP MTCH1 NDUFB4 CCN2 ETV5 LOXL2 COL13A1 DHX8 IQCJ-SCHIP1 CENPH CLEC1B AP3M2 BRCA2 HMGN3 GCSH NOL4L
RFC3 PRIM1 H1-3 SMARCA2 SGCB NUCKS1 PIPOX HNRNPU MARCKS NSD2 UNC45A SERBP1 PPIA RAD23A XRCC4 ZNRD2 ESCO2 SGO2 XRCC6 PDS5B SMARCC2 EID1 NR2F1 SPARC DYNC1I1
TSPAN14 SRSF2 LSM11 IGFBP3 SETMAR CLSPN PRDX1 ASF1B TMEM160 PLK4 KHSRP DBF4 NES ITGB3BP DYRK2 TRIP13 SKP1 CEP135 NFIA CDCA8 DISC1 SKIDA1 HNRNPA3 CENPE PSMC2
PRICKLE2 SHTN1 TNIK ENDOD1 PITRM1 KATNAL1 SCAF4 TUBB CDCA7 TCAF1 RFC2 DEPDC1B POLGARF SDHA FRMD5 ATP5MC3 FOXO1 ITFG2 OR2L2 CENPK AGO3 CDH6 MDFIC PRKAR2B BRIP1
TRPM3 AURKA ANGPT1 SHCBP1 MFAP3L CEP43 LIMCH1 MRPL14 CHST3 GUCY1B1 KLHL23 SLC2A1 HTATSF1 POU3F2 SIPA1L2 KIF2C NACC2 STMN1 GTSE1 CTNND2 HCFC1R1 DIP2B AP4E1 POGLUT3 ZEB1
ZNF207 CYRIB C12orf76 TMED8 TOPBP1 MLXIPL COL4A1 XRCC2 PCDH7 FILIP1L PCLAF PXMP2 CENPM FZD5 DDX3Y POLR3G LPAR4 ATAD5 PCDH18 CEP55 HAT1 IPO7 ITGB4 TMEM167A RAB14
RPL38 SERPINA5 SLC26A2 RUMY1 DLGAP5 MYOM2 MED31 E2F3 NCOR2 HMGN2 H2AZ2 MIS18BP1 PIGF AREG DNAJC9 DRD2 PCK1 STRN BACH2 KCNH8 GJD3 SNTB2 AFDN MPHOSPH9 TCF7L1
E2F1 SHROOM2 CHEK2 TUBA4A RUNX3 SYNCRIP NDRG4 TFAP2A VIT ERN2 SPAAR MEIS2 ACSL3 EFEMP1 RTF1 PGP SMIM3 TOX3 SAC3D1 CEP152 NKX3-2 CDK2AP1 ARPP19 CBX2 DEPDC1
TUBD1 NAGA ACTL6A ZBTB18 POLE2 COMMD4 RAB33B CEP78 UQCRFS1 IGF2BP2 GUCD1 UQCRC1 GABRR3 POLA2 RASGRP1 GAMT VRK2 TCF19 TUBA1A SLC25A3 BAMBI CNOT6 WDR76 PPP1R14C SHROOM3
PSMC3 PXMP4 LEF1 UBASH3B NIBAN2 GPR119 STX6 EPB41L2 LRRC20 SETBP1 SPECC1 NCAPD2 HNRNPK STAT1 LRRC17 SAAL1 SPC25 PMEPA1 TIMELESS FANCI SMAD6 ENOSF1 HNRNPM SORT1 IDH2
BARD1 BANF1 VRK1 PCDH11Y CHEK1 MSI2 TPM3 TGOLN2 AMOT C11orf24 KIF11 MLLT11 UQCR10 ZNF423 PSMA2 RDM1 TPI1 TMEM65 TNFRSF19 CPNE3 MORF4L1 VLDLR CDC7 CBX5 PBK
TMT1A ST8SIA5 SPC24 SPICE1 PCNA FZD8 BOP1 PCDH20 GOLIM4 SRSF3 EDN1 ADD1 CIMIP2A ABCD3 IFI44L ITGA4 MTMR2 ITGB1BP2 TUBB2A VPS13D UBE2L3 FAM111A TOP2A FRMD3 CCSAP
NHS SMYD2 UGT8 SF3A1 ATAD2 GLO1 EMP1 GATC GNG2 FRMD4A DNM3 TMPRSS5 HNRNPA1 EFNA2 SKA2 KIAA1549L FNIP2 HMGA2 KNTC1 RNF24 PDGFRA DCLRE1B CCDC14 NAA38 ITPRID2
CXXC5 SOX13 SEPTIN2 MCM7 TCF12 NEFL COL5A2 PHF19 MALT1 ADARB1 DNA2 RTKN2 EFR3B SMAD3 LMCD1 MCM5 VIM SF3B1 SPOCK1 UBR7 SNX3 ZNF223 ARL5A KCNAB3 H2AJ
SUMO2 HSPH1 NKAIN3 POLR1A PSMD14 SFXN5 CASP3 CERT1 PUM2 NUP85 EML5 CMC2 MCM3 EXOC5 STON1-GTF2A1L ADIPOR2 PARK7 IL7R KCTD9 PRR11 CSTF1 BRI3BP NREP BBOX1 TYMS
DHRS3 C1QTNF1 NPC2 FHDC1 TMPO FAM20C PPP1CC ITGB5 RFWD3 NPLOC4 VCAN ABRACL LNPK ALDH7A1 CPSF6 TSC22D1 GEN1 PSMD1 ARHGAP10 ARL3 FANCD2 HOXB3 MCM4 FAM43A PTRHD1
PDXP EFR3A CHAF1B ZNF483 IRF2BPL ITGB3 DHFR ASXL1 GBX2 PCYOX1 SNRPD3 PPP2R1A GTF2F2 RAD51AP1 ERAL1 MAMLD1 HMGB1 ZNF256 DNAJA1 PELI1 GALNT2 HMMR SASH1 TSHR PADI3
AZGP1 KIFC1 ACACA APLN TRIB2 HNRNPUL1 VBP1 PSMC3IP H2AC19 BCL11B BTBD3 SAPCD2 NPB VSNL1 ROGDI KCNF1 TET1 SERTAD4 CENPN IVNS1ABP C5orf46 SMAD7 S100B TEX30 ITGA6
ZNF362 CENPI LMO7 PIGU TMTC4 KIF14 CAVIN2 WBP11 CRYAB SLC38A3 CENPF LPCAT1 ENY2 AREL1 VAT1L DUSP9 DPYSL3 TM4SF18 HDAC8 MKI67 ZNF618 KPNA2 EFTUD2 USP14 PSMB2
LITAF MICAL3 UBE2T KCNJ10 ZNF530 COL8A1 CHST2 LOC102724023 PDE4B DCTPP1 PLS3 HNRNPA0 FOXC1 H3C7 CSRP2 IPCEF1 EIF4EBP2 ZNF396 BCL7A PLEKHA7 KIF23 ZDHHC20 MIB1 KANSL1 ARB2A
TK1 GINS2 TIMP2 DAG1 SRP14 PHF10 PIF1 SLC25A15 MRPL40 SMARCA4 CORIN RTTN TARDBP MPP4 ECI2 CKAP2L FAM162A SEMA3C KIF2A XRCC5 UXT BZW2 UAP1L1 RSL24D1 STAT5A
CHN1 DHRS2 RNF169 CDK1 ASAP2 ARF3 CAP1 GPC4 ECT2 PAG1 TMEM107 CEMIP2 CCNB1 EVL TCP1 LYPD1 CD59 VCP TIMM10 PSRC1 YWHAQ SOAT2 RFC5 FASN CENPU
ENC1 TASOR KMT2E SLC6A4 ATOX1 ADH5 MSL1 SNRPB TCF7L2 IGFBP5 LBR NUAK1 PRICKLE1 MRPL11 FGFRL1 BCL9 AGPS SFRP1 COL9A3 DUSP6 CELF2 KIF20A GALNT11 TPRG1 PPP1CB
GGH HIVEP3 ITGB1BP1 HMGB2 WDHD1 DSCC1 LSM3 MACF1 CHURC1-FNTB B4GALT5 ZNF92 TM4SF20 ADAMTS15 TBX2 DSN1 SPACA6 SMC1A RHOJ C6orf136 DIPK1C RABL3 ENAH KIF22 ILF3 FSTL1
CNIH3 ENO1 GRAMD1A CACHD1 KLHL36 PSMC1 CDCA4 SNRNP25 STARD13 SEC14L1 TIMM23 SH3BP4 MND1 SLC25A10 RRM1 HDGF HS3ST3B1 COX6B1 GAS7 BMPR1B CENPW SVIP LZTS1 PGK1 POPDC1
PBX1 RNASEH2A TMEM170B C4orf36 BICD1 SIK2 DDX39B NDC80 CETN3 EXO1 USP44 FIRRM PSMA7 LGR4 TERB1 H3-3B ARPC5 KCNMA1 CTDSPL MYB EZR C12orf75 SREBF1 ANK3 GIT2
ERI1 ADAM19 PAFAH1B1 PYROXD2 FGFR3 DNMT1 PDCL HNRNPD CITED1 PAQR4 PITPNM1 KIF20B GNAS HID1 CCNB2 GPRC5B SOD1 MTHFD1 NONO STAC2 CBX3 CRIPT PRXL2B CIP2A MAP4K2
ANKRD1 YWHAE PLXNA4 KLHL13 DCP2 GGTLC2 SUGP2 CHD7 NUP188 DHX9 ADNP RTN1 CDT1 JADE2 POLR2L STAMBP ANAPC2 RFX3 APAF1 PTN PIK3IP1 STARD9 MSH6 GFAP RAD18
TAC4 HMGB3 OPHN1 ATPSCKMT ATF7IP CDCA2 CHTF18 OPN3 SOX4 EPHA10 APBA2 SCD MRI1 CDK2 NEIL3 TMSB15B SLAIN1 NCAPG2 NAPSA SMARCA1 HMGCR SRD5A1 CACYBP DDB2 THY1
EXD3 LMNB2 RBM12 ADGRL3 NTHL1 SESTD1 GK5 SUN2 MYCBP GASK1B RGMA KLRB1 MEGF9 SNRPG AGO1 PLOD1 SCOC BIRC5 SPRY2 FUS SH3BP5 POLD3 SRR RNF144A TEAD1
ABHD10 MYBL2 NAV1 RERE SKIL TUBB3 G2E3 SARNP KIF15 ARHGDIB TSHZ1 RIPOR2 HP1BP3 TBL1XR1 MLLT3 SYNE2 MIS18A NUP107 LFNG PLEKHS1 SOX9 COA1 RGS9BP DNAAF5 SLC25A21
YIPF2 EGR2 TP53RK VMP1 SNX4 PAQR8 EI24 HIF1A CYB5B SNAI2 AURKB TBCA DLAT HSPA8 PIMREG TACC3 CASP6 HMG20B XRCC3 PLK1 CELSR2 HOXA5 SLF1 TOM1L2 PDK3
ASPH SVIL POLR3K PEDS1 JPT2 HADH UBE2S DHCR24 PLCG1 LMNB1 KNL1 GINS4 AOPEP OAZ2 FANCG DPYSL2 PABPC4L CPED1 LNP1 SHROOM4 IFIT1 SLX1A ARHGAP11A FLOT1 ATP1B2
RBMX ALDH3A2 CRY1 NDUFA6 SAE1 AFF4 SOBP USP1 RAD51 VDAC3 SMC4 LOXL4 TTLL4 KDM2B RHPN2 HOXC9 PM20D1 BUB1 NFYB CCT6A PSPC1 CLCC1 SIRPA CLTC RBMS1
CD44 RHEBL1 KHDRBS1 TSPYL4 MMD WARS2 GPM6B FRYL LRRCC1 GJB1 PSMD2 EPHA4 PTPRJ SRSF10 JPT1 PIK3CB ARL4C ARHGEF39 UBA2 TLE3 LRIG1 ARL6IP1 C21orf58 DDAH1 EGLN3
TRIM59 PAXIP1 RECK TGFA INCENP WWTR1 ASPM VAMP3 RMI1 TM4SF1 TP73 RGS8 RBPJ HJURP NUDT4 UBTD1 CENPO UNK DIPK2B FIBCD1 DONSON USP37 FOXO3 CKAP5 H2AC4
SOX5 VPS72 CILK1 ECHS1 ATP5F1E TUBB2B SLC25A4 CANT1 ARHGAP18 STON1 EVA1A COL4A6 ACOX1 WSB1 HDGFL3 WDR91 HFE VTA1 TGFBI PRC1 CMTM7 PHLDA1 NT5DC3 SESN3 CNKSR3
GLI3 LPCAT2 TNFRSF21 GDI2 NUSAP1 FAM219A HMGCS1 SUB1 TCFL5 RBX1 MOXD1 CHAF1A HRCT1 SLC35F1 KYAT1 DTL CCDC34 CUL1 RELL1 E2F2 PHB1 ARHGEF26 IER2 PKMYT1 H4C15
SNRPE HSP90AA1 GPN3 EED DAZAP2 DTX4 NAP1L2 TRAPPC1 HSBP1 VPS37B RRAGA DCPS BUB1B DUT RGS4 POLE4 GMNN FGF5 PTPMT1 CTBP1 CCDC88A NUF2 ABCB11 GALNT10 MGP
NME4 ANO4 CBX1 GPM6A TRDMT1 SHC4 SEPTIN7 SPAG5 CDKN3 PGM2L1 CPAP AIF1L HELLS USP18 RAD21 HILPDA RSPO1 ABI2 CUX1 IL17RD GSN CCDC77 LHFPL6 STXBP6 MYORG
POLA1 CCND3 RNF217 CDC25C SACS YEATS2 EXTL1 BLM KLHL9 EGR1 SEPTIN9 RPP30 ENO2 NASP PRSS12 COX7B SPDL1 GEMIN6 MDC1 SALL3 PADI2 PSMC6 DIAPH1 SPTSSA CCNF
TIPE1 NPAS3 FAM111B MYO10 SAXO5 BNC2 ANLN U2SURP MFSD2A OFD1 PRPS2 TAF9B ECE1 THRA DCK ZNF462 ATP6V0E2 ARHGAP12 PRAG1 UBTD2 NHLRC2 PFKFB4 ADGRV1 PLPP3 PPP2R2D
RPA3 GALNT6 PRR5L ACP6 CDCA7L GINS1 PCDHA4 DHDDS SMTN ROPN1 PTGES3 WWC2 FDFT1 ANK1 NEK2 ARHGAP11B TMEM106C CRYBG1 FAABTP TICRR GCNT1 CBR1 PKNOX1 NCAPG PRSS35
MCM6 MTF2 SAP30 AMOTL1 PEG10 BRCA1 RHBDL3 SNRPD2 JUN SORBS1 MRE11 PLP1 COX7C XPO1 KIAA0408 SCUBE3 ZWINT KCTD4 PTTG1 SLC12A2 CAMK4
